# CPC012 HA1E 6H-bas 00535043-10.0

Organism: Homo sapiens
Source: Enrichr library LINCS L1000 Chem Pert
Set type: genes differentially expressed after treatment with a drug or compound
Resource: https://clue.io/

Up-regulated or higher (57):
- HEMK1 (HemK methyltransferase 1, mitochondrial release factors N(5)-glutamine)
- CREB1 (cAMP responsive element binding protein 1)
- CEP76 (centrosomal protein 76)
- HTR3A (5-hydroxytryptamine receptor 3A)
- TBC1D31 (TBC1 domain family member 31)
- PKLR (pyruvate kinase L/R)
- IMPG1 (interphotoreceptor matrix proteoglycan 1)
- HCFC2 (host cell factor C2)
- ADRA1A (adrenoceptor alpha 1A)
- ITPR1 (inositol 1,4,5-trisphosphate receptor type 1)
- CHRNG (cholinergic receptor nicotinic gamma subunit)
- EGFR (epidermal growth factor receptor)
- NOTCH1 (notch receptor 1)
- ADAM11 (ADAM metallopeptidase domain 11)
- ESR1 (estrogen receptor 1)
- AAGAB (alpha and gamma adaptin binding protein)
- PLXNA1 (plexin A1)
- PTK2B (protein tyrosine kinase 2 beta)
- CLEC4A (C-type lectin domain family 4 member A)
- FRS2 (fibroblast growth factor receptor substrate 2)
- PSMB8 (proteasome 20S subunit beta 8)
- BCL2L10 (BCL2 like 10)
- PRPF18 (pre-mRNA processing factor 18)
- DNMT1 (DNA methyltransferase 1)
- CACNG5 (calcium voltage-gated channel auxiliary subunit gamma 5)
- KRT84 (keratin 84)
- ABCF2 (ATP binding cassette subfamily F member 2)
- CCDC144A (coiled-coil domain containing 144A)
- EHMT1 (euchromatic histone lysine methyltransferase 1)
- ATP2C1 (ATPase secretory pathway Ca2+ transporting 1)
- CCKAR (cholecystokinin A receptor)
- ALG8 (ALG8 alpha-1,3-glucosyltransferase)
- AQP1 (aquaporin 1 (Colton blood group))
- KLC2 (kinesin light chain 2)
- CCL5 (C-C motif chemokine ligand 5)
- ATF5 (activating transcription factor 5)
- ELP4 (elongator acetyltransferase complex subunit 4)
- RAP1GAP (RAP1 GTPase activating protein)
- COL1A1 (collagen type I alpha 1 chain)
- NCK2 (NCK adaptor protein 2)
- TBC1D1 (TBC1 domain family member 1)
- FBXO9 (F-box protein 9)
- IGHM (immunoglobulin heavy constant mu)
- AGO1 (argonaute RISC component 1)
- SOX11 (SRY-box transcription factor 11)
- C6orf62 (chromosome 6 open reading frame 62)
- FOXF1 (forkhead box F1)
- CCKBR (cholecystokinin B receptor)
- ATP6V0E1 (ATPase H+ transporting V0 subunit e1)
- GNAI2 (G protein subunit alpha i2)
- COTL1 (coactosin like F-actin binding protein 1)
- TANC2 (tetratricopeptide repeat, ankyrin repeat and coiled-coil containing 2)
- COQ8A (coenzyme Q8A)
- DENR (density regulated re-initiation and release factor)
- CLASP2 (cytoplasmic linker associated protein 2)
- CRBN (cereblon)
- SFRP1 (secreted frizzled related protein 1)

Down-regulated or lower (51):
ABHD2, ADH5, AGBL5, ALDH6A1, ALDOA, AOX1, AP1M2, APLNR, ARPC2, ASB8, ATG9A, ATXN10, BABAM2, BNC1, BTC, BZW1, CACNA1I, CAPRIN2, CASKIN2, CBFA2T2, CCL18, CENPC, CFLAR, CLCN7, CNGB3,
CORO1A, CSGALNACT2, DHRS9, DNPH1, EML3, ESS2, ETF1, FBLN2, GABPB1, GRID2, GRIN2C, HSPH1, IGHM, INPP1, ITGB4, KLHL21, KNOP1, KRTAP9-9, MELK, PHGDH, PSME1, RAD9A, RAI14, RITA1, ULK2,
ZNF586
